Gene set: vitamin c DB00126 mouse GSE32994 sample 3510
Species: Mus musculus
Database: Enrichr library Drug Perturbations from GEO
Study: GSE32994
Set type: genes differentially expressed after treatment with a drug or compound
Resource: http://www.ncbi.nlm.nih.gov/geo/

Up-regulated or higher (359):
Lig1, Tgfbr3, Nek2, Dlgap5, Kif23, Or5d39, Mad2l1, Cpn1, H2ac7, Vmn2r26, Fbxo5, Kif18a, Dhfr, Mcm5, Adh7, Spaca1, Or13a28, Ttk, Aspm, Steap3, Oxgr1, Sh3pxd2b, Snord95, Mnd1, Or4k45,
As3mt, Il1rl2, Ccnb1, Htr2b, Cdsn, Trip13, Depdc1a, Arhgdib, Knstrn, Xdh, Birc5, Ncapd2, Mastl, Troap, Prim2, Mpped2, Polq, Sfrp2, Cdca2, Pheta2, Plac1, Arhgap19, Mboat1, H2ac21, Gas2l3,
Asf1b, Nuf2, Calml4, Muc1, B3galt5, Zcwpw1, H4c9, Srd5a1, Anln, Srd5a2, Or13a1, Chek1, Cyp26a1, Kntc1, Cenpn, Mcm10, H2ac10, Sgo2a, Fanci, Krr1, Mcm3, Aldh1l1, Cip2a, Casp7, Dscc1,
Pold1, Vegfd, Lsm3, Bub1, Kif14, Dtl, Idh2, Dcn, Pttg1, Mmp28, Exo1, Prop1, Pold3, Cep55, Vmn1r32, H4c1, Plac8, Cdca3, Wdhd1, Or5w19, 2610034B04Rik, Aqp1, Incenp, Hsd3b3, Pappa2,
Ifitm1, Aldh1a3, Aurka, Ccnf, Dok2, Cep72, E2f8, Nsmf, Rad18, Lce1b, H1f1, 3830403N18Rik, Ldb2, Rad51, Or5an10, H2az2, Mcm2, Tlcd2, Shcbp1, Umps, Gen1, Eml1, Plk4, Ntrk3, Ndc80,
Kif11, H2bc3, Eif1ad7, Nusap1, Mtr, Cdca8, Tpst1, Itih5, Col6a2, Tnn, Tceal6, Tomm5, Usp1, Plpp3, Cenpm, Plscr4, Melk, Il1r1, Irak3, Ccnb2, D17H6S56E-5, Pmf1, Spc24, Pilrb1, Cenpa,
Sgo1, H3c10, Ighv1-53, Lmnb1, Atad2, Hmmr, H3c3, Col6a3, Kcna4, Penk, Ncaph, Clspn, Crip1, Blm, Knl1, Cep128, Pole2, Rpp25l, Nasp, Ska3, G6pdx, Mcm6, Pth1r, Ube2c, Mki67,
Igf1, Kif2c, Alpl, Oas2, Ncapg, Hyls1, Nefl, Or4b1, Uhrf1, Prl2c5, Rfc4, Adam8, Kera, H1f5, Mis18a, Gpx2, Cdc25c, H3c11, Gpr152, Serping1, Pole, Cenpe, Neil3, Gstz1, H4c3,
H3c13, Fras1, Tacc3, Calhm5, Fem1a, Ckap2, Pcolce2, Depdc1b, Galr1, Map2k6, Chtf18, Il4ra, Prim1, Dtymk, Or2t48, Hat1, Casp1, Bub1b, Rad51c, Rrm2, Vmn2r129, Mcph1, Zranb3, Neurod4, Sele,
Hpgd, Tmpo, Tmem186, Plk1, Cdkn3, Fndc1, Sncg, Abca12, Prr11, Cyp7b1, Tmem215, Esco2, Il3, H3c6, Ccna2, Haspin, Or10q1b, Cables2, Or3a1c, Mir101b, Gse1, Kif22, Col6a6, BC026585, Vmn2r28,
Dnmt1, Ebf1, Mcm7, Rassf9, Ccl22, Ifna16, Kcnj15, Hbb-y, H2bc13, C1s1, Cenpk, Gpr39, Ly6c1, Rtl9, Cdh12, Stmn1, Ect2, Cit, S100b, Rfc5, Frem1, Hpdl, Ccn5, Adamts5, Il7r,
Ppbp, Slfn8, H4c6, Cenpi, Ercc6l, Pir, Sbspon, Pimreg, Pcbd1, Dpp10, Kcnab2, Pmch, Rad21, Haus4, Apcdd1, Mcm4, Top2a, Magea5, Spag5, Tex52, H4c4, H4c2, H3c2, Actg2, Tk1,
Gsr, Tpx2, Cenph, Espl1, Tcf19, Cks2, Gins1, Ckap2l, Ncapg2, Dpt, Lum, Or8s8, Ska1, Vpreb3, 4930503B20Rik, Selenoh, Ly6a, Cdc20, Or11g1, Arrb1, H4c14, Hmgb2, Anpep, Cdh17, Cldn13,
Hfe, H2bc14, Chrm2, H2az1, Or4c101, H2bc7, Slc43a3, Olfml1, Reep1, Olfml3, 4930447A16Rik, Ppfibp2, Fam135b, Pclaf, Ccr9, Vmn2r74, Tonsl, H2bc22, H2-T24, Apoa5, S100a4, Racgap1, H2bc9, Cdc45, Gm2027,
Pbk, Cxcl5, Cdkn2c, Aurkb, Etaa1, Pola1, Kif15, Itprid2, Chl1

Down-regulated or lower (241):
Tfrc Mdm2 Fgl2 Ina Cbarp Gm1553 Firre Sesn2 Postn Senp8 Cyp2b9 Atmin Ccdc85a Bex1 Anxa10 Kcnb2 Daam1 Syt14 Rgs5 Slc7a11 Timp3 Snrpn Zfp663 Cd59a Ctla2a
Or6ae1 Fam110c Cpz Slc16a3 Ccn2 Ak4 Slc6a9 Mmp13 Rnf128 Slc1a4 Uggt2 Smim10l1 Pcsk6 Bmpr1b Snrpf Bmp2 Cd24a Lipg B3gnt6 Serpini1 Foxc1 Ap1s2 Mllt11 Ppm1k Rnd1
Tgtp1 Lrrc73 Dleu7 Cyp2d40 Zfp52 Ddit3 Sema3c C130021I20Rik Mir30e Gpt2 Or52ab2 H2-T27 Ano1 Or2a20 Amn1 Gm10248 Narf Gpr75 Gm10509 Cd80 Spty2d1 Gnat3 Chrm3 Peg10 Arhgap20
Cyfip2 Nrk Adam22 Kdr Pkp2 Asns Ednrb Irgm1 Klk14 Or4c125 Wnk3 Tmem239 Pmaip1 Vmn1r87 Zfp459 Acot2 F11r Zfp759 Olr1 Rcan1 Bcdin3d Moxd1 Arl14ep Or12e13 Gm13749
9330132A10Rik Nabp1 AI987944 Serpine1 Omg Mmp3 Micu3 Bhlhe41 Megf10 F3 Elovl4 Aldh1l2 Fibin Ccl20 Mzf1 Pck2 Qpct Gzmd Edil3 Tspan7 Slit2 Nupr1 Bod1l Or5d37 Trib3
Vnn1 Prkaa2 Rrm2b 9530009G21Rik Npr3 Gsto1 Olfm2 C1qtnf3 Flrt2 Pdha2 Ppp1r26 Galnt18 Cdkl1 Hspa9 Ptgis Krt16 Fabp3 Mir218-1 Arfgef3 Fhl4 Lce1c Mir377 Mthfd2 Cpeb1 Zbtb41
Magec2 Nceh1 Fzd4 Vldlr Speer6-ps1 Ifna14 4921511C20Rik Dgkk H2ac6 Gvin1 Or51f5 Apol7c Zfp455 Gabra2 Calcb Brinp1 Zdbf2 Mcpt8 Ccl5 Ifit3 Mx2 Tfpi2 Pld5 Stk32a Rgs16
Prokr2 Gm4871 Itga8 Slco4a1 Mkx Pop1 Pcdh11x Retreg1 Gdpd1 Usp18 Adgrv1 Ptgs2 Herpud1 Btg2 Chac1 Lcorl Dner Herc3 Zfp804a Or6n2 Glrx3 Tnc Gadd45a Chml Cdh10
Igf2r Ero1a Dcaf12l1 Rgs4 Hbegf Plod2 Mrgprh P4ha1 Vegfa Cth Myom1 Mir145a Trp53inp1 Tff2 Zbtb4 Fbxl16 Rgs2 Ifi205 Or6c208 Inhba Vmn1r45 Stc2 Il7 Gca Bmp2k
Gm5891 Crmp1 Hhip Slc7a3 Acy3 Armh4 Mrps18c Aga Ifi44 Vmn2r85 Ear1 Gpc3 Ncam2 Pierce1 Frzb Lrrtm3
